Gene set: CPC006 A375 24H-bx-795-10.0
Species: Homo sapiens
Database: Enrichr library LINCS L1000 Chem Pert
Set type: genes differentially expressed after treatment with a drug or compound
Resource: https://clue.io/

Up-regulated or higher (114):
CRYGB, DNAJB2, FBXO24, IL13RA1, APPBP2, CNOT4, ATG9A, ATP1B1, KCTD7, C2CD5, DIPK2B, INPP5B, PGGT1B, TDRD3, DEFB1, GNG5, TCTA, TGFBR2, RELB, DGCR6L, CYP2E1, TMT1A, ITGB1BP1, GART, TCP11L1,
TANC2, CDHR1, DCAF10, FSD1, ASB4, IFT81, PIP4K2A, NRXN2, NR0B2, UBQLN2, MLEC, PKP3, CCDC177, KCND3, IDUA, ELOVL6, EXOSC4, FZD3, YME1L1, NABP1, GCLC, FOXI1, ASF1B, ACBD3, OPRM1,
MPC2, HERC5, NOTCH2, FASTKD2, TALDO1, ATXN10, ALOX5AP, PKLR, LHCGR, GNL3L, KLHL27, APOE, SLC26A1, MAGOHB, WSB1, ARHGAP35, CHAC1, NR1H2, DCAF11, DYNLT3, LAMB4, NSUN5, DNMT1, HOXC10, ATP2B1,
ARHGAP33, SLC27A3, RTN3, TAPBPL, RAD50, HUS1, PPIA, TAF1A, ATF1, SOS2, MOCS2, SMARCA4, CA3, DDB2, IFT122, CBLL1, EPB41L2, CRY2, IQCK, JAG2, ASCL1, GDF10, ITSN1, L1CAM, DBH,
DTX2, HNRNPH3, ALPK1, EI24, ASRGL1, TXNRD1, NR0B1, ETV2, KAT8, PYCR3, NPRL3, DUSP22, SYNRG, ART1

Down-regulated or lower (164):
AAK1, ABHD2, ABHD5, ACOT13, ACTB, ADCY1, ADCY10, ADCY2, ADGRE3, AJAP1, ALAD, ALOX12, ALOX12B, AMBRA1, AMH, ANKLE2, ANKRD36BP2, ANKRD55, ANO10, ANXA3, ANXA5, AOAH, AP4S1, APEH, APP,
ARFIP1, ARHGAP26, ARHGEF2, ARID4A, ARIH2, ARL1, ARMC8, ARMC9, ARMCX5, ARSB, ARSL, ASB1, ASIC2, ASNS, ASTN1, ASXL1, ATP5MJ, ATP6V1D, ATP8B4, ATP9A, BACH1, BAD, BCAT1, BCR, BGN,
C7, CADM4, CALR, CAPNS1, CAPRIN1, CD2, CD47, CD84, CD86, CDC123, CDC14A, CDC16, CDC42EP3, CDH18, CDKL5, CES3, CETP, CFLAR, CHAT, CHRNA4, CHST3, CIAO3, CLDN11, CNOT4, COA1,
COL11A2, COL4A6, COL5A1, COX6A1, DAXX, DCAKD, DEGS1, DEPDC5, DHRS12, DNAJC1, DSCC1, DUSP3, EED, EGFL6, EIF4EBP1, EIF4G1, ELF5, ELMO1, EML3, ERI2, ESRRA, FAM162A, FAM215A, FBXW4P1, FERMT2,
FEZ2, FGF18, FGFR2, FOLH1, FUBP1, FXYD3, GABRA5, GABRG2, GADD45A, GBE1, GFI1B, GHR, GIP, GK, GMIP, GMPR2, GNAS, GNB3, GNPDA1, GOLGA7, GOSR2, GPATCH3, GPLD1, GPR25, GPX7,
GRN, GTF2A1, GTPBP4, GUCY1A2, GYG2, H2AC6, H2AZ2, H2BC9, HMGCS1, HROB, IKBKE, IL1B, JMJD6, KHDC4, KIF14, KIFBP, LINC01558, MELK, MYL9, NENF, NUSAP1, PHGDH, PIGB, PNLIPRP2, PTPRC,
RMC1, RPN1, RUVBL1, SACK1E, SLC37A4, SMC4, STAT5B, TFDP1, TGFBR2, TRAM2, WASF3, YJU2, ZC2HC1C, ZNF821
